CRCGN013_HEPG2_24H:C19
Homo sapiens, Harmonizome dataset Carcinogenome Chemical Perturbation Carcinogenicity Signatures

mitoxantrone 20.0 um perturbation at 24 h in HEPG2 (Carcinogenome)

Set type: small molecule perturbation
Association: gene-small molecule perturbation associations by differential expression of gene following small molecule perturbation
Measurement: gene expression by L1000 assay

Increased expression (999):
SHB HEBP1 BPHL P4HTM SLC27A3 MAMLD1 RRS1 NR1H2 TIMP2 DDX42 CEBPD TENT4A TMEM109 UBE2L6 NSDHL PLP2 STK10 MSRA IL1B SNX7 TESK1 EPHB2 FUT1 TERT PPP1R13B
RTL8A MYBL2 SOCS2 LSR NOTCH1 DNMT3A IFNAR1 LYN PRR15L CIAO3 ITFG1 DPH2 EPHA3 MMP2 NMU ATP11B SH3BP5 PLA2G4A PIK3CA ARHGAP8 CAPN1 RTL8C PRKX PTPRK GHR
SORCS3 THAP4 ISOC1 GPR27 PTK2B TP53 IFT54 MEGF6 ST3GAL5 SMIM40 SULF1 GAA GPC1 ARL4C KIFBP CACNA2D1 GPR45 SNX13 RAB21 ETS1 CHAC1 H2BC21 MYCL NUDT9 PGAP4
FAIM CCL2 CYSLTR1 DENND1B COL4A3 ANGPTL2 SLC35A3 TMEM156 PPDPF HTRA1 ECHDC3 NCS1 PTK2 TOMM34 ADI1 KCNS3 RHBDL1 H1-5 PRSS12 CPSF4 CAMK1D CLEC10A LMAN1L VAV3 LDOC1
MAGEB3 CTSD SDF4 HOMER3 TEX13A CNTNAP3B HSF1 FAM234B SLC6A3 DUSP28 MMP24OS RAMP2 PHKA1 FIS1 SDC1 DCC CXCR4 SIPA1L3 PTPRC ZNF219 FABP3 TOP6BL TMEM158 ONECUT1 MMP15
CYB5R3 RFNG CD200R1 HS3ST3A1 KANSL1L NPHS1 NR3C1 ZNF155 NHLH2 INSRR FAM204A GFUS FZD1 GHRH SBSPON RTN2 ABCC5 SYNDIG1 SLC17A4 PEX11A GABRA3 GPLD1 TBX6 SOX18 ZNF362
GADD45A TMLHE SUSD4 AMELY PTMS WNT7B PSENEN PBLD HSPB1 FKBP4 FGF5 GNAI1 AMDHD2 EN1 TREH ABLIM3 RSU1 PTPN7 EMILIN2 ADRA1B NOL3 MYBL1 MTMR1 GNAT2 MMP24
TMEM212 TNNT3 CISH HABP2 TAB1 KCNH2 KCNC4 FABP6 CELSR1 LRRC19 CYP39A1 GTF2F2 MTERF4 CNTN5 GDAP2 LINC02854 H1-2 EXD3 ABCG4 XPNPEP3 RNF186 GRM8 MOCS1 ST8SIA3 FGFR2
GABRR1 ADA2 BUB1B ABCB11 KIAA0408 APOBR HTR2C SPTBN2 SLC18A3 HSPB3 POU6F2 ADCYAP1 ZNF141 ZNF804A MTNR1A HTATSF1 COBLL1 KLF8 NPDC1 IPO13 ARHGEF16 AGPAT2 ZNF234 MOB3B HPCAL1
FOXD2 SBDS DRD1 PTGS2 BHMT UST PRKCI TCEA2 ZNF132 NTF3 UBTD1 USP53 HCN4 ACO1 ATOH1 NSD1 KCNB2 SCN9A KIAA0930 ANGPTL3 RIPPLY2-CYB5R4 FSCN2 PPT1 PRMT8 SART1
IMPG1 CLDN14 TMEM259 MICU1 PPP5C CCL24 MCAT FAABTP DGKA RHBDF1 DECR1 ALDH1B1 THOC6 HPSE FGD1 KLHL1 GPR85 SCTR CDHR5 MTAP NAGA SSTR4 NBEA COL2A1 ATXN10
LAMP3 PRKAG2 UCP1 TRAPPC6A TEX12 KRTAP9-9 TFAP2A SFTPB TLR3 PAFAH1B3 LPAR2 DNAJC11 SCARF1 GRHL2 FSHR DFFA ELMO3 KL BRMS1L RAD21L1 SYNJ2BP AMELX RIDA LRAT GBX2
MARK4 JCAD DOT1L LOC107985101 OXCT1 ZMYM2 FOS PSMD9 CAB39L SLC16A2 MYOZ3 COL4A1 MYL9 SLC27A6 ECH1 GABRG3 CTBP2 BNC1 TOMM40 HOXB1 RPS6KA6 NEUROG2 SEMA3D ADGRG1 ISYNA1
SLC6A9 RIN1 IRGC SRD5A3 NFKBIB PCDHGA11 SNAPC3 DNAJB5 ZNF440 VSX1 H2AJ AKT3 CSPP1 SLC18A2 TMEM35A TRPC7 IGSF6 NGRN ESRP2 ZFP69B NRSN2 TLX1 PCK1 SLC25A16 ELAVL2
LRRN2 ZNF623 FLT4 WDR46 GUCY2D ARNT2 GAS6 ST18 GRAPL SPOCK3 CBLN1 SLC5A12 SIX3 IL5 CCDC85B CDH6 DPYSL3 INSL5 GARRE1 SCRN3 IFT70A TIAM1 TCF20 STAP2 RDH8
DGCR6L IMPG2 LGALS12 TBP UFD1 PRDM9 PLEKHG5 GJA9 NCF1 COL4A4 SLC2A11 WNT8B KIF24 SHH DNAJC28 RALYL HGS IFNA8 PNKP OTUD7B FLT1 PYY RECQL4 RAB43 CHRNB4
HNF4G KCNH6 SIM1 TCP11 ADCY10 RAPGEF1 TM7SF3 HAGH OR5I1 PPP1R7 FBXW10B ETNK2 PPL SLC34A1 KIF26B OR3A2 ACVRL1 IL17F EXOSC5 PSG4 RNASE6 FGF18 TBXA2R PCDHA2 RAI14
CYB561 FSD1 NPHP1 MEST CYP3A7-CYP3A51P CWH43 PAFAH2 MTM1 DNAH6 GRIK4 MCOLN1 MAPK12 TLX2 SLC10A1 SMU1 H2BC15 COX16 TGFBI LPAR3 DACH1 SMARCB1 EML1 VEGFB PALMD BTC
TFDP3 SLC22A4 PMCH BAD GPR50 EPHX1 IFT74 ST8SIA2 RARG PTTG2 PRKG2 ACP3 PARL MN1 CACNA2D2 PCLO WRNIP1 GSTT4 SLC4A5 PRKN F8A2 NOC2L GLRA3 ADAMTS20 SUPV3L1
SDCBP ZNF33B ZNF154 IKBKB REG1B HCFC1R1 PRAMEF10 GJA8 ASB13 GUCY2C ADGB GPRC5D COLEC10 PNMA3 AP3B2 CDHR1 LCN2 TBC1D31 CDIP1 CALB2 DDO ZIC4 JHY TBX5 GABRA4
SLC1A7 PPCS CIAO2B ERCC5 PLAAT1 FETUB BAMBI SLC26A4 ACKR2 PDE6H ARMCX5-GPRASP2 ATP1B4 YWHAZ SLITRK2 HID1 RBPJL SMYD3 LBX1 HPGDS OTULINL PDZRN3 NUAK2 RB1 SOX21 SLC30A4
NHERF4 PDE12 ANP32D AXL PTGER2 ADRA1A PLEKHG6 SQOR LRPAP1 SH3D19 CFAP43 NMUR1 RET BMP5 RCL1 DCUN1D2 L1TD1 MICAL1 CDK4 HES2 SYBU CACNA1S MTERF3 HOXC5 IFNA5
UBE2V2 GRIA4 AKAP5 DKK3 TIMCC POU2F3 VGLL1 CSF1 PAK4 KCNA4 NFU1 TBX1 BRDT MYO1B POU6F1 CDX1 LILRA4 IFT140 TAS2R8 CHAF1A IKZF4 PMM2 STMN3 TAS2R9 OR12D2
GPR6 PES1 LOC107987479 PRRG4 FGF14 MAGIX FGF23 DNALI1 CEMP1 CLIC5 DUOX1 KERA FAM110A GDAP1 MYBPH KCNIP1 PTCD1 CBY1 ACKR3 SLC4A8 ZBED2 PARM1 ICAM5 SCN5A SYT13
SLC25A1 SF3A3 CYP2A6 SYNC FCER1A TP73 RND3 ITGA1 MYCN RBX1 NPAS1 IDH2 SLC38A4 H2BC14 CCDC106 TPSG1 CHODL MAP3K20 NR5A2 ADAMTSL2 TPD52-MRPS28 FANCG SDC3 EHD2 CCDC144A
SCMH1 NEUROD4 PLA2G2F OR7E24 LUZP2 CASR NDST3 GNA15 ZFP2 PPP2R2D GNGT1 POLR2K CETN2 PDE1B EXPH5 HTR3B CD209 PAX9 CHRND PPARGC1B MYO1D SH2B3 KNL1 STX4 IFNA6
EPHA7 NKAIN1 SLC25A30 DNAJC17 VN1R1 CLTB ATG10 AOC3 ZG16 SOX3 MAGI2 MCC CDC42EP3 TOR1A TRPC3 ROGDI PSG2 NHLH1 PRKRA SLC28A1 DNAJA3 TIGD6 CMC4 FOXL1 TDRD3
CHST1 TMSB15C FAAP20 CASS4 PMP22 MARCO PTPRU SSTR2 LIN7B OSGIN2 UBE2W NTRK1 CABP2 HMGA1 VAMP7 CDKL1 FIG4 GNB5 PITX2 RNF44 EPN3 MYEF2 BICDL1 TULP1 ZNF358
E2F1 MTHFR CSF3R CCNA1 CNGB3 ENPEP CEP152 PI4K2A NRDE2 GNL1 CTIF BMP8B FGF12 MTMR7 FRMPD1 CDC37L1 SCN4A GUCY1A2 PCDH11X SLC5A2 FUT3 PRSS22 MASP1 PRLH PLVAP
EXT1 HOXB8 MC3R NPVF MSN FAM149B1 NFATC4 CXCL9 CCDC121 WDR62 CFAP298 SRD5A2 MYO1F TSPO2 CRHR2 SLC26A1 FABP2 ACE ACOXL PSMC3 CREB3L2 VENTX MMP3 AGBL3 LTB
PKD2L2 VAC14 OPN1MW3 IRAK1 LRFN3 FMNL3 PICK1 CUX2 CNOT3 GMPR AFAP1 RNF19A LHCGR ZNF613 SH2B2 ASCL2 NCKIPSD WBP2 GSTA1 SPATA6L NVL MMRN2 GPR32 PHAF1 ADAM18
UNC13A ZNF81 MS4A2 FRZB SLC34A2 TBXT PDE5A JCHAIN CACNA1C UNC5C EFEMP1 KCNV2 CUEDC1 PEDS1 ZNF682 PPEF2 EXO5 DOP1B TBX4 HROB BIRC7 WASHC5 AVEN CYP2C8 RAB40C
ZNF37A ELAC1 HRK CDKL5 PSORS1C1 ZNF80 ACKR5 ZNF34 H1-10 HYI GALNT8 CAMSAP2 DEFA5 SPATA31A3 CMA1 ZNF442 IRS4 SLC15A3 CCDC40 CYP2J2 GDI1 SPHK2 TRAPPC9 PSME3IP1 DYNC2I1
MYH15 PKMYT1 MPC2 FRMPD4 ERN1 SYNPO ZC4H2 GALR2 ZFY SLC7A4 ACTN3 HSFX2 KCNK3 ACVR2A SGCA AIPL1 DNAAF8 CLCN1 STIMATE RIPPLY3 CALCR CLPTM1 POU4F3 NMBR ARHGDIA
CRIPTO3 RTN4 CUBN ZFTRAF1 NUCB1 UCHL3 LRRK1 RFPL1 CPLANE2 PPP1R17 EPS8L1 DDX25 IKZF1 RTL10 MAPK8IP1 PDE6C COL11A1 CACNG4 POLR1E CNTFR KAT2B CD1D METAP2 IL37 TMEM184B
MID2 PLCH2 H2BC6 RRAGB ATXN3L HDAC9 CD44 EMX1 CAVIN3 CAPN9 GSC2 H2AP HTR7 CERS6 PSG5 MLNR MYO16 CCNP NIPAL3 KCNAB1 EPHB1 ZDHHC13 SLC7A10 TBC1D30 CPTP
NEUROG1 RBM42 FCHO1 PCDH8 ZNF225 MROH9 TEDC2 C5AR2 ZBTB7C GFOD1 SEPTIN5 PCBD1 TIMELESS QPCTL REC8 SOX2 P3H2 TLL1 PBOV1 ZNF514 NRXN3 CACNB1 TAGLN3 KCNJ2 NKX2-1
INA BCAM WNT3 SLC18A1 TRIM2 DHX32 SIGMAR1 CDH9 BEX3 KCNQ4 TTC13 DCAF13 ERC2 HELLS PPARA NAA10 PTPN14 SH2D3A SLC22A14 ERI3 TSC22D3 ALDH7A1 NOVA2 DRP2 ANKS1B
NDRG1 PATJ DAGLA SPRYD7 TMEM223 PRDM12 ZNF710 ADIRF NIPAL2 ACADL THPO RPGRIP1L F2RL2 KIF22 SECTM1 NOTCH4 PSG9 GPR4 PITPNM3 LRRC8B HLA-DRA ATP6V0E1 DRC8 RPRM VEZT
PARP1 POU3F4 TRHDE TRIM46 FN3K PAX1 DLGAP4 N4BP3 DPP4 CDX2 COL8A2 HSD17B10 PKD2L1 ATOSB SCNN1D MORC1 TSPAN12 CRH SPINT1 TULP3 FOXE3 KPNA5 LMTK2 GUCA2B

Decreased expression (304):
CDK7, MYC, NFKBIA, TIMM9, PIK3R4, ZW10, IER3, CDKN1B, KHDC4, NCK1, TRIB1, PCNA, DUSP6, LDHD, DNAJB1, CASP3, RFC2, NISCH, CGRRF1, TOP2A, SUV39H1, FASTKD5, RPP38, KLHL21, ATMIN,
C2CD5, DDIT4, NUP85, TWF2, HSD17B11, MELK, G3BP1, KEAP1, HERPUD1, LBR, FAT1, C5, ARID5B, CCNB1, RNMT, TEFM, NUP62, TXLNA, CNDP2, TGFBR2, EED, ZBTB35, JMJD6, TATDN2, LOC124907782,
SYNGAP1, MAT2A, HEATR1, EAPP, GPATCH8, RGS2, GLOD4, SACM1L, HOXA5, GOLT1B, IARS2, UBE3C, SNX11, BCL10, ADO, PUF60, TCERG1, ABCF3, TLE1, PIP4K2B, NRIP1, ZDHHC6, KDM3A, ARID4B, CYTH1,
PPP2R3C, INPP1, INTS3, ABL1, CEBPA, PRPF38B, ID2, MAP3K4, IBTK, IQGAP2, THAP11, UAP1, TXNRD1, RBM7, COPB1, FZD7, CDK2AP2, SDHD, TNFAIP3, HMGCR, UBE4A, CCNA2, SERF1A, TOMM70, VPS4B,
SDF2, FOSL1, ATP1B1, DCK, THAP12, CHD1, ZNF207, CLPX, AKAP8, PUM2, IST1, PKIG, CEP76, SMG8, PLEKHJ1, SS18L2, ZCCHC8, ZMIZ1, CCT3, CDKN2AIP, HOMER1, XPO1, THUMPD1, FAM53C, ARGLU1,
RNF4, CTR9, PRDX1, GMFB, GRWD1, NRBF2, RBM14-RBM4, SUZ12, CRYZ, MGA, PAQR6, TSPYL1, HMGCS1, TAF7, RHOF, ZBTB11, ANKRD17, VAPA, ZFYVE16, CEP192, GGNBP2, SPPL2A, MRPL46, ZNF443, CD58,
NPTN, MARCKSL1, VGLL4, RLIG1, TIPARP, TGIF1, AARS1, PSMG2, DHX15, ARID4A, CRLF3, SETX, PNRC2, ZZZ3, SKIC2, RABGEF1, ADNP, SPATA2, SBNO1, DCP2, RBM6, HEXIM1, B4GAT1, REST, CMC2,
ZNF217, CENPN, AURKA, USP1, S100P, GOLPH3L, BNIP3L, YTHDF3, SMNDC1, PPP1R8, WDR82, CRY1, THAP1, CCT4, ANKRA2, PPP1R12A, EPS15, PPM1D, TRAPPC4, TUBB6, TRAF1, DBF4, TCN1, NPR2, PJA2,
RPS6KB1, PLP1, E2F6, TBPL1, MEX3C, CBLL1, DAG1, MAPK6, ZDHHC7, SPRY2, KLHL9, PUM1, OXSM, WDR37, SACS, SCAF8, MAGED1, KBTBD4, IER2, ZNF184, RBM39, IRF1, RBM15, DLGAP5, RBM28,
MYLK, RAB9A, GOLGA8A, TSC1, TM2D3, SMN2, EXTL2, SPTAN1, KIF2A, FOXO4, PAAF1, ZNF410, RPL36AL, WEE1, CNIH1, TLCD3A, PRRC1, PSMC6, PLOD1, YTHDF2, MRPS27, PIK3R1, BRIX1, HHEX, NUP153,
IMPA1, HAPSTR1, TOP2B, HDAC1, TXNDC9, NIP7, KANSL2, IFNGR1, POLR2G, EIF4H, FEM1B, GNL3, NOP56, TESC, PPID, CHSY1, YTHDF1, MFAP1, TARBP1, RNASE7, F2RL1, FGL1, RPS6KC1, BCLAF1, MVP,
MARF1, DUSP14, VCPKMT, CGGBP1, CAPN7, PSMA3, RSRC2, ZNF267, CD320, MKRN2, CDK1, EIF1B, PTCD3, SEC16A, TARS1, CLTC, MRPL16, EGR1, TBC1D4, SOX4, UGCG, COMMD1, SEC24B, ADAM10, FRAT2,
ZC3H11B, CXCL8, IRF2, TBC1D13
